Organism: Homo sapiens
Source: CM4AI KOLF21J CRISPRi Gene Perturbation Atlas, Harmonizome

Up-regulated genes (441):
ABCA2, ABCB11, ABCC2, ABLIM2, ACER3, ACSL6, ACTA2, ADCY7, ADRA2A, AGBL4, AKR1C1, ALCAM, ALDH4A1, ALPL, AMIGO1, ANGPTL2, ANGPTL4, ANKFN1, ANKRD23, ANKRD37, ANO8, AP1M1, APBB1, APOBEC2, ARHGEF10,
ARHGEF39, ARL9, ARMC7, ARSG, ART4, ARVCF, ASB18, ASCL5, ATP13A1, ATP1A3, ATP9A, BAIAP2L2, BCKDHA, BCL2L2, BCORL1, BEND4, BLOC1S5, BMP2, BMP8B, BRICD5, BSPRY, C10orf105, C14orf93, C16orf95, C22orf23,
C2orf80, C3orf18, C4orf17, C5orf15, C8orf58, CA13, CAB39L, CABP4, CACNG5, CACNG6, CAPN3, CC2D2B, CCDC106, CCDC163, CCDC191, CCND2, CCNE2, CCNI2, CCNK, CCNT2, CD52, CD79B, CDCA5, CDH9, CELSR3,
CEP97, CFAP44, CHIT1, CHRNA4, CHRNB4, CKMT2, CLK1, CLYBL, CNTN2, CNTNAP3B, COX6B2, CP, CSAD, CSGALNACT2, CTC1, CTHRC1, CUL7, CUL9, CYP20A1, CYP27B1, CYP2S1, DACT2, DCAF4, DCDC1, DCLRE1A,
DDX47, DEPDC7, DHX58, DKC1, DKKL1, DNASE2, DOC2B, DPF1, DUS3L, DUSP10, DYRK2, EBLN2, EGFL8, EIF2B2, ELL3, ELMO3, ELOVL4, EPHX2, EXD3, EXOSC6, F3, F8, FAAP100, FABP12, FAM111B,
FAM114A2, FAM133B, FAM47E, FAM86B1, FASTKD5, FBLN7, FBN1, FBXO4, FHL3, FILIP1, FKBP15, FLCN, FLT3LG, FRAT2, FRMPD2, FRMPD4, FRRS1L, FSHR, FYB2, GALNT2, GALNT4, GARIN2, GDPD1, GFRA2, GJC3,
GLDN, GLP1R, GMIP, GMPPB, GNG8, GOLT1A, GP1BB, GPHA2, GPR108, GPR26, GREB1L, GRIA1, GSDMD, GTF2A1L, H2AC13, H2AC4, H2BC17, H4C1, HAPSTR2, HBEGF, HCN2, HEATR9, HECW1, HRK, HSF2,
HSPB2, HSPBAP1, HVCN1, IFIT1, IFIT2, IGFBP4, IL12RB2, IL20RA, INAFM1, IPCEF1, IQCM, IRAK1BP1, IRAK2, ITGA9, IZUMO2, JAK2, KCNAB1, KCNH5, KCNMB2, KL, KLHL1, KLHL12, KLHL6, KLKB1, LAG3,
LEF1, LENG8, LHFPL7, LIG4, LIMCH1, LINGO3, LMTK1, LMTK3, LNX1, LONRF1, LRP2BP, LRRC47, LRRC69, LRRC75A, LZTS1, MAB21L3, MALSU1, MB, MCOLN3, MED14, MIDN, MISO1, MISP3, MLANA, MMD2,
MN1, MNMIP1, MNX1, MRAP, MS4A12, MSANTD7, MSX1, MUC19, MUL1, MXD3, MYH11, MYO18B, MYO19, MYO5B, MYOCD, NAA40, NAALADL2, NAXD, NEBL, NEO1, NGFR, NHLH1, NICN1, NLRC4, NLRP7,
NNMT, NPR1, NPY1R, NR5A1, NRXN3, NTN5, NUDT8, NUTM1, NXF1, NXPH1, ODAD1, ODAD3, OR2A7, OR2AG2, OR56A3, P4HTM, PACRG, PAK5, PALM, PAMR1, PAPOLG, PARP16, PCDHGA5, PDE1A, PECR,
PER2, PIRT, PKD2L2, PLAC1, PLD2, PLIN4, PNLIPRP1, PNMA3, POLR2J2, POMT2, POPDC3, POU6F1, PPP1R3C, PPP1R42, PRELID3A, PRKCE, PRKD1, PRKG2, PRODH, PRPF4, PRR22, PRRG2, PRSS22, PTH2, PTPRO,
PXDC1, RAB3IL1, RAPGEF5, RASGRP4, RBM11, RBMX, RGPD8, RGS7BP, RILP, ROBO3, RPTOR, RUMY4, RWDD2B, S1PR1, SCAND3, SCARB1, SCN11A, SCUBE2, SENP8, SESTD1, SFTPB, SGMS2, SGSH, SH2D7, SHCBP1,
SHISA4, SLC11A1, SLC15A2, SLC27A3, SLC29A3, SLC35E1, SLC35F6, SLC52A3, SLC5A9, SNX30, SOCS3, SORCS2, SOWAHB, SOWAHD, SOX7, SPATA12, SPATA2, SPDYE2B, SPMIP4, SPTBN5, SRSF6, ST6GAL1, ST8SIA4, ST8SIA5, STARD13,
STAT1, STK32B, STX19, SUMO4, SUSD1, SWSAP1, SYK, SYNPO, SYT3, TACC1, TBC1D31, TBL3, TBXAS1, TCEAL1, TCEAL4, TDRP, TEKT3, TELO2, TENT5A, TERF2IP, TET2, TGM1, TIMP4, TIPE3, TM6SF1,
TMEM130, TMEM179, TMEM238, TMEM31, TMEM43, TMEM44, TMEM62, TMEM8B, TNK1, TNNC1, TPK1, TRAIP, TRAPPC2B, TRHR, TRIM62, TRIM68, TRMO, TRMT61A, TRMU, TRPC3, TSNAXIP1, TSPAN16, TTLL2, TTPA, TUFT1,
TWIST1, TXNRD2, UBXN7, UCP1, UGP2, UNC5CL, UNC80, UQCRHL, USF1, VASH1, VENTX, VPS37A, VSTM1, VSTM5, WNT4, XPNPEP2, YIF1B, YJEFN3, ZBTB10, ZBTB7B, ZC3H11C, ZC3H12A, ZC3HAV1, ZMYND12, ZNF165,
ZNF212, ZNF35, ZNF419, ZNF44, ZNF469, ZNF528, ZNF547, ZNF600, ZNF607, ZNF7, ZNF708, ZNF793, ZRANB2, ZSCAN16, ZSCAN31, ZXDB

Silenced gene: RPL13A
